# CRCGN015_MCF10A.TP53.M_24H:A11

Organism: Homo sapiens
Source: Harmonizome dataset Carcinogenome Chemical Perturbation Carcinogenicity Signatures
Set type: small molecule perturbation
Association: gene-small molecule perturbation associations by differential expression of gene following small molecule perturbation
Measurement: gene expression by L1000 assay

(e)-3h-indol-3-ylidenemethanol 33.95 um perturbation at 24 h in MCF10A.TP53.M (Carcinogenome)

Increased expression (16):
ADAM10, GPER1, SPAG4, HBB, EPHB2, TBC1D31, SPIN2B, SLC75A1, PIGK, ADRA2C, MELK, SSBP3, BAMBI, STRA6, RAB3A, PKIG

Decreased expression (22):
- CCNB1 (cyclin B1)
- PMM2 (phosphomannomutase 2)
- TEX10 (testis expressed 10)
- CIAPIN1 (cytokine induced apoptosis inhibitor 1)
- CAB39 (calcium binding protein 39)
- JMJD6 (jumonji domain containing 6, arginine demethylase and lysine hydroxylase)
- RFC2 (replication factor C subunit 2)
- MXRA7 (matrix remodeling associated 7)
- FPGS (folylpolyglutamate synthase)
- PPP2R3C (protein phosphatase 2 regulatory subunit B''gamma)
- ILK (integrin linked kinase)
- CBR1 (carbonyl reductase 1)
- DSE (dermatan sulfate epimerase)
- MED27 (mediator complex subunit 27)
- PSRC1 (proline and serine rich coiled-coil 1)
- SRSF2 (serine and arginine rich splicing factor 2)
- SEC13 (SEC13 homolog, nuclear pore and COPII component)
- CD81 (CD81 molecule)
- PCCB (propionyl-CoA carboxylase subunit beta)
- FAIM (Fas apoptotic inhibitory molecule)
- NGRN (neugrin, neurite outgrowth associated)
- CSF2 (colony stimulating factor 2)
